Pexidartinib (hydrochloride)_NCI-H1573
Homo sapiens, Harmonizome dataset Tahoe Therapeutics Tahoe 100M Perturbation Atlas

Pexidartinib (hydrochloride) perturbation in NCI-H1573 cell line (Tahoe Therapeutics)

Set type: drug perturbation
Association: gene-drug perturbation associations by differential expression of gene following drug perturbation
Measurement: gene expression by RNA-seq

Increased expression (100):
EGFR, ERO1A, PHLDA1, NDRG1, FTH1, HSP90B1, CES1, FAM13A, CXCL8, CYP24A1, GBE1, TBC1D22A, GRAMD1B, PDIA3, PYGL, BNIP3L, PTGS2, PCBP2, P4HB, MKI67, HYOU1, DTNA, PABPC1, ATP11A, DNAJC3,
NAMPT, NGLY1, TMEM45B, ZNF292, LDHA, TMTC2, CDCP1, FHIP1A, SEC24D, HUWE1, CCNG2, SEC61A1, ZNF638, EEF2, HOOK2, GOLGB1, CEMIP, AKAP9, RBPJ, FRY, SLTM, CCNL1, NFE2L1, SRRM2, BLZF1,
KDM7A, LRBA, ARRDC3, SLC2A1, GCLC, BACE2, SCFD1, C1D, RAD51B, DYNC1H1, HM13, KMT2D, TNIP1, ZC3H11A, P4HA1, ITPR2, RASA2, STT3A, HELZ, SLC35F5, MLEC, FAM117B, HNRNPC, GPATCH2L, MON2,
ENTPD7, PDIA6, SEC31A, MORF4L2, TMF1, SF3B1, EIF4G2, TMED2, UBE4A, TPR, SPTBN1, PRELID2, NFXL1, LANCL2, MIDEAS, MYH9, TMED5, SIPA1L1, COG6, SLC9D1, SPCS2, YEATS2, PER2, ATXN1, PTEN

Decreased expression (100):
- GAPDH (glyceraldehyde-3-phosphate dehydrogenase)
- TMSB10 (thymosin beta 10)
- PTPRM (protein tyrosine phosphatase receptor type M)
- LMO7 (LIM domain 7)
- CEACAM6 (CEA cell adhesion molecule 6)
- MT2A (metallothionein 2A)
- TPT1 (tumor protein, translationally-controlled 1)
- ASPH (aspartate beta-hydroxylase)
- PTMA (prothymosin alpha)
- SEMA3C (semaphorin 3C)
- FTL (ferritin light chain)
- THSD4 (thrombospondin type 1 domain containing 4)
- S100A10 (S100 calcium binding protein A10)
- PHLDB2 (pleckstrin homology like domain family B member 2)
- AHNAK (AHNAK nucleoprotein)
- ANXA2 (annexin A2)
- PDLIM5 (PDZ and LIM domain 5)
- RPL35A (ribosomal protein L35a)
- HERC4 (HECT and RLD domain containing E3 ubiquitin protein ligase 4)
- RPLP1 (ribosomal protein lateral stalk subunit P1)
- ATP2B1 (ATPase plasma membrane Ca2+ transporting 1)
- PDE4D (phosphodiesterase 4D)
- RAB10 (RAB10, member RAS oncogene family)
- CEACAM5 (CEA cell adhesion molecule 5)
- SEC61G (SEC61 translocon subunit gamma)
- TXNRD1 (thioredoxin reductase 1)
- AKAP12 (A-kinase anchoring protein 12)
- KRT7 (keratin 7)
- AKR1C1 (aldo-keto reductase family 1 member C1)
- OSMR (oncostatin M receptor)
- BAIAP2L1 (BAR/IMD domain containing adaptor protein 2 like 1)
- CAV1 (caveolin 1)
- RPL34 (ribosomal protein L34)
- CST3 (cystatin C)
- RPS24 (ribosomal protein S24)
- RPS3 (ribosomal protein S3)
- NTN4 (netrin 4)
- RAB27B (RAB27B, member RAS oncogene family)
- CD55 (CD55 molecule (Cromer blood group))
- LAMC2 (laminin subunit gamma 2)
- SLC7A11 (solute carrier family 7 member 11)
- VCL (vinculin)
- MYOF (myoferlin)
- NCOA3 (nuclear receptor coactivator 3)
- H1-0 (H1.0 linker histone)
- SCD (stearoyl-CoA desaturase)
- RPS6 (ribosomal protein S6)
- RPS25 (ribosomal protein S25)
- KRT8 (keratin 8)
- WSB1 (WD repeat and SOCS box containing 1)
- IER3 (immediate early response 3)
- RPL19 (ribosomal protein L19)
- RPL31 (ribosomal protein L31)
- RPL37A (ribosomal protein L37a)
- ACSL3 (acyl-CoA synthetase long chain family member 3)
- KRT18 (keratin 18)
- AGAP1 (ArfGAP with GTPase domain, ankyrin repeat and PH domain 1)
- ACTG1 (actin gamma 1)
- CCND1 (cyclin D1)
- RPS23 (ribosomal protein S23)
- LRRFIP1 (LRR binding FLII interacting protein 1)
- RPS27A (ribosomal protein S27a)
- RPS19 (ribosomal protein S19)
- RIMS2 (regulating synaptic membrane exocytosis 2)
- RPS21 (ribosomal protein S21)
- MYO1D (myosin ID)
- RPL36 (ribosomal protein L36)
- DENND5B (DENN domain containing 5B)
- S100A9 (S100 calcium binding protein A9)
- SDC4 (syndecan 4)
- B2M (beta-2-microglobulin)
- IGF1R (insulin like growth factor 1 receptor)
- ANKRD10 (ankyrin repeat domain 10)
- RPS8 (ribosomal protein S8)
- RICTOR (RPTOR independent companion of MTOR complex 2)
- RAP1B (RAP1B, member of RAS oncogene family)
- RPL36A (ribosomal protein L36a)
- PATJ (PATJ crumbs cell polarity complex component)
- PARD3 (par-3 family cell polarity regulator)
- AREG (amphiregulin)
- NCOA7 (nuclear receptor coactivator 7)
- RPL8 (ribosomal protein L8)
- DOCK5 (dedicator of cytokinesis 5)
- MYL12A (myosin light chain 12A)
- SLC38A1 (solute carrier family 38 member 1)
- GNB1 (G protein subunit beta 1)
- RPL12 (ribosomal protein L12)
- RNF145 (ring finger protein 145)
- RPS29 (ribosomal protein S29)
- RPLP2 (ribosomal protein lateral stalk subunit P2)
- TRIO (trio Rho guanine nucleotide exchange factor)
- GSK3B (glycogen synthase kinase 3 beta)
- NFE2L2 (NFE2 like bZIP transcription factor 2)
- EFNA5 (ephrin A5)
- DSCAM (DS cell adhesion molecule)
- EIF1 (eukaryotic translation initiation factor 1)
- MCL1 (MCL1 apoptosis regulator, BCL2 family member)
- NHS (NHS actin remodeling regulator)
- ENO1 (enolase 1)
- IFI6 (interferon alpha inducible protein 6)
